Set: LJP009 HEPG2 24H-ZM-447439-3.33
Species: Homo sapiens
Database: Enrichr library LINCS L1000 Chem Pert
Set type: genes differentially expressed after treatment with a drug or compound
Resource: https://clue.io/

Up-regulated or higher (59):
ACBD3, ADGRE5, ARL6IP5, BAX, CCNG2, CD47, CDKN1A, CDKN1C, CHI3L2, CLGN, CXCL5, CXCL8, CYB561, DBN1, DDIT4, DNAJC12, ENPP4, FAS, FDXR, FOLR1, G3BP1, GPM6A, GPX3, ICAM2, IL6R,
IL6ST, KAZN, KCNJ16, LRPAP1, MAGED1, MARCKSL1, MMP7, MYO6, NPY, PHKA1, PLAT, PLK2, PPM1H, PTX3, PXDN, RBP1, RPS27L, RRAGD, SERPINA3, SESN1, SMARCA2, SOD2, SOX4, STAT3, TEX10,
TIMP4, TM4SF1, TNFRSF10B, TWF2, WIPI1, YTHDF1, ZBTB38, ZMAT3, ZMYM2

Down-regulated or lower (71):
MCM5, XPO7, TNNT1, MBNL2, SPINK1, IGHM, GJA1, TMEM176B, POU2AF1, SKP2, MCAM, PDGFRA, CXCL9, GCLC, HLA-DQA1, CES1, IPO13, IGL, VEGFA, MKNK1, MMP2, SRD5A1, PLCXD1, ZNF395, JCHAIN,
SUPV3L1, DHRS2, MATN2, PTPRO, BEX1, TMEM106C, IGHD, TRIP13, SEMA4A, TMPRSS3, IGKC, WFDC1, WNT5A, VDR, COL1A2, TENT4A, TM9SF3, BASP1, ADIRF, TMEM176A, PMM2, FLRT2, LPCAT1, CREG1, CFH,
TIMP3, C7, S100A8, SEMA3C, HSPB8, ARHGDIA, COL3A1, PCBP2, ETS1, FASTKD3, CISH, RCAN2, MAZ, DPYSL3, ENTPD1, IGF1, MARCHF6, GSTA1, NIT1, PAPSS2, DUT
